Organism: Homo sapiens
Source: Harmonizome dataset Tahoe Therapeutics Tahoe 100M Perturbation Atlas
Set type: drug perturbation
Association: gene-drug perturbation associations by differential expression of gene following drug perturbation
Measurement: gene expression by RNA-seq

Increased expression (100):
SLC2A3, AKAP12, DCBLD2, RPS3, MYH9, LOC102724023, EZR, KIZ, MACF1, SPTBN1, MSN, DST, VCL, ITGA6, HNRNPA2B1, DYNC1H1, BCL2L1, HSP90AB1, VMP1, ASPH, HSPA8, LMO7, NPM1, ITPRID2, KRT5,
SLC2A1, SEPTIN9, KTN1, LAMA4, CTSB, GIGYF2, FLNB, ITGA2, TBC1D8, JAG1, NCEH1, HUWE1, TMF1, ZFP36L1, EIF4A2, SMAD3, ACTN4, NFAT5, LDHA, SFTPA2, DSPP, MAP1B, RPL14, SPATA13, HNRNPDL,
HIVEP2, TTC3, MYOF, PPP1R15A, ERRFI1, IGFBP3, PSME4, HADHA, MT2A, EEF1G, TRIP12, APLP2, SET, ZNF146, CNBP, PNN, ANO6, HNRNPA1, ZBTB38, PRRC2C, SERPINE1, DSCAM, RPS2, TPM3, SLC1A5,
SPTAN1, NEBL, SRRM1, AKAP13, DOCK5, ANO1, B4GALT5, ASAP2, BRD2, SLC38A1, NUDT4, PLEC, TGM2, ANKRD1, CORO1C, BNIP3L, EIF3A, UBXN4, VCP, DUSP6, ZNF638, EFNB2, TMED9, PDLIM5, GOLGB1

Decreased expression (100):
HSP90AA1 GAPDH RPS24 HMGA1 TPT1 HSP90B1 RPLP1 RPL35A TMSB10 POLR2A PTMA WWOX RPL23 TMEM123 CDH13 PHLDA1 HMGB1 HSPA5 NAV2 SYT1 CDKAL1 PERP ROBO1 DIAPH3 PAN3
ROBO2 RUNX1 TBL1XR1 ZNF292 RPLP0 CDK8 ADGRL2 ZNRF3 VDAC1 MIS18BP1 SKAP1 COG5 GNAS ARID4B RPS25 PABPC1 SLC25A36 NF1 HNRNPD MYCBP2 DLG1 BIRC6 ETNK1 TUBA1B SNTB1
ZNF207 PKM S100A10 RPL36A ATRX VOPP1 DEK CBFB HS3ST5 TUBB PDE4D RPLP2 OXR1 HSPD1 SMYD3 ACTG1 EEF2 USP34 NFATC3 RBM39 RPL28 SDK1 UBE2V1 TRA2B ATXN1
RPS5 MATR3 RPL12 RPS15 ARHGAP12 MKLN1 RBPJ PDIA3 GMDS OSBPL3 AK1 TEAD1 SREK1 OLA1 AP3B1 RPS19 RPL35 PIK3C2A RPL27A PCDH9 TRA2A RAB22A EIF2S3 GORASP2 TAF1D

Set: Ixazomib citrate_SW480
Ixazomib citrate perturbation in SW480 cell line (Tahoe Therapeutics)
